Organism: Homo sapiens
Source: CM4AI KOLF21J CRISPRi Gene Perturbation Atlas, Harmonizome

Up-regulated genes (229):
OLFML1, FNDC9, NOB1, LRRC24, MS4A15, ACADM, IMPG2, GDF5, OS9, OR52K1, HORMAD1, NKX3-1, MORC1, MEP1B, CD19, PTGR2, TAS2R13, PRDM7, HOXB3, KLHL34, H2BC12, PSD2, CATSPERZ, HSD3B1, FAIM2,
ACP7, TUBA3D, DMRT1, CITED4, LSM7, EZH2, TAS2R5, CRHBP, GSTT4, USH1C, MISFA, GLUD2, CD1C, OIT3, A1CF, CBX8, CDC25B, OXER1, PASD1, ALCAM, STRA8, FOLR3, ZNF705D, OR6J1, ANKRD55,
TPBGL, TOB1, FCN3, SLC26A1, SLCO2B1, GRIN1, KNG1, NIM1K, MIP, H3C15, TSG101, PPP1R27, SUPT16H, PRCD, ELOVL3, POU4F1, LSM2, TLDC2, GNA15, GSC, DENND1B, PITX3, H2BC12L, EIF1, TMEM156,
CLEC18A, PRCC, TWF1, RRP7A, EXOC3L1, DUOXA1, CYSLTR1, ZNF366, LRRC15, SRL, ZNF766, PIP, TCP11, VTCN1, IL1A, STIMATE, LOC114841035, SNAI2, UTS2, GPR50, TSGA13, ACOT7, PYDC5, FKBP10, GRK4,
PROB1, KCNA2, PTGDR2, CLEC17A, BTBD19, MYPN, ZNF397, LOC124903317, TNFRSF14, PCDHA7, MSMP, EDAR, ADAM29, PPFIA1, PBX2, DCUN1D5, TYRP1, IRGM, TGM5, VAMP5, TMEM200C, NKX6-2, RNASE2, SPATA31A3, TPPP,
PRKAG3, DNAH2, POTED, PRCP, BLK, KCNS1, PBOV1, KCNE4, CLK3, HSP90B1, ITGAD, UCN, AK9, LTBP2, ADAM18, CARD18, CTXN3, WFDC6, CEMP1, BCL2L15, NT5C1B, ACOT12, C9, EXOC1L, SLC6A13,
CDH9, CH25H, HLA-E, NOTCH2NLA, ALG10B, CHMP4B, KCNJ1, GPHA2, LRRN4CL, SLC30A4, TRPV5, DMBX1, TMEM52B, OR52P1, MYL10, IL5, FAM220A, GRK6, OR10A2, ZMYND10, ASB15, CIBAR2, GRXCR2, PPFIA3, PSORS1C1,
CFI, CELA3A, CEACAM8, VWC2L, LGALS2, ALDH3A1, PRDM13, ANKRD2, TCL1B, TSSC4, DOK7, FRG2C, ESAM, CYP4F12, SKOR2, CLEC20A, MTUS1, H3C13, YWHAE, NRN1, STAMBP, SAMD5, HPDL, SIX6, CD180,
SIX2, TAL1, EP300, GRP, SMPD3, SCN3A, TBC1D16, SLC30A5, SLC15A1, CPSF4L, KCNN2, SIGLECL1, TMPRSS11F, FNDC3A, ANKRD34A, FZD1, GSTM5, ACTL10, RSPH10B, SIGLEC9, HAPLN2, TMEM256, MS4A4E, PTK6, ACER3,
GPATCH1, CATSPERD, OTUD5, LRRC8E

Silenced gene: SCML2
